# CPC014 HCC515 6H-stk397047-10.0

Organism: Homo sapiens
Source: Enrichr library LINCS L1000 Chem Pert
Set type: genes differentially expressed after treatment with a drug or compound
Resource: https://clue.io/

Up-regulated or higher (144):
- LSM14A (LSM14A mRNA processing body assembly factor)
- ARID5B (AT-rich interaction domain 5B)
- ATP11A (ATPase phospholipid transporting 11A)
- METTL16 (methyltransferase 16, RNA N6-adenosine)
- CACNG4 (calcium voltage-gated channel auxiliary subunit gamma 4)
- DNAI2 (dynein axonemal intermediate chain 2)
- OR10H2 (olfactory receptor family 10 subfamily H member 2)
- MOCS2 (molybdenum cofactor synthesis 2)
- RAD51C (RAD51 paralog C)
- BRD3OS (BRD3 opposite strand)
- ARHGAP35 (Rho GTPase activating protein 35)
- LOXL3 (lysyl oxidase like 3)
- FNBP1 (formin binding protein 1)
- HSP90B1 (heat shock protein 90 beta family member 1)
- FOXC2 (forkhead box C2)
- IPO9 (importin 9)
- ZNHIT3 (zinc finger HIT-type containing 3)
- NOS3 (nitric oxide synthase 3)
- FBXL12 (F-box and leucine rich repeat protein 12)
- ERG (ETS transcription factor ERG)
- ETV2 (ETS variant transcription factor 2)
- ATP1A1 (ATPase Na+/K+ transporting subunit alpha 1)
- PLCB3 (phospholipase C beta 3)
- ATG13 (autophagy related 13)
- APOOL (apolipoprotein O like)
- HLF (HLF transcription factor, PAR bZIP family member)
- HLTF (helicase like transcription factor)
- ZNF783 (zinc finger protein 783)
- ESR1 (estrogen receptor 1)
- ACO2 (aconitase 2)
- ANKRA2 (ankyrin repeat family A member 2)
- AK2 (adenylate kinase 2)
- GPR22 (G protein-coupled receptor 22)
- C11orf71 (chromosome 11 open reading frame 71)
- GHR (growth hormone receptor)
- FAM149B1 (family with sequence similarity 149 member B1)
- CALM3 (calmodulin 3)
- PRLH (prolactin releasing hormone)
- AGO2 (argonaute RISC catalytic component 2)
- HOMER2 (homer scaffold protein 2)
- KLF9 (KLF transcription factor 9)
- NPTX1 (neuronal pentraxin 1)
- ARID1A (AT-rich interaction domain 1A)
- RNGTT (RNA guanylyltransferase and 5'-phosphatase)
- CORIN (corin, serine peptidase)
- NPAS2 (neuronal PAS domain protein 2)
- ABCD3 (ATP binding cassette subfamily D member 3)
- CFH (complement factor H)
- HSPG2 (heparan sulfate proteoglycan 2)
- AMDHD2 (amidohydrolase domain containing 2)
- AKAP8L (A-kinase anchoring protein 8 like)
- CLDN7 (claudin 7)
- ARIH1 (ariadne RBR E3 ubiquitin protein ligase 1)
- GLP2R (glucagon like peptide 2 receptor)
- ANXA11 (annexin A11)
- DHRS7 (dehydrogenase/reductase 7)
- KIF18B (kinesin family member 18B)
- GAPDH (glyceraldehyde-3-phosphate dehydrogenase)
- PDLIM4 (PDZ and LIM domain 4)
- DPM2 (dolichyl-phosphate mannosyltransferase subunit 2, regulatory)
- RTN3 (reticulon 3)
- NPTN (neuroplastin)
- COPZ2 (coat protein complex I subunit zeta 2)
- PRCP (prolylcarboxypeptidase)
- INF2 (inverted formin 2)
- CDC40 (cell division cycle 40)
- FZD3 (frizzled class receptor 3)
- ARHGEF3 (Rho guanine nucleotide exchange factor 3)
- UBE2C (ubiquitin conjugating enzyme E2 C)
- SIRT3 (sirtuin 3)
- APBA1 (amyloid beta precursor protein binding family A member 1)
- PHKB (phosphorylase kinase regulatory subunit beta)
- IGHM (immunoglobulin heavy constant mu)
- EN1 (engrailed homeobox 1)
- ZNHIT2 (zinc finger HIT-type containing 2)
- PARD3 (par-3 family cell polarity regulator)
- ADCYAP1 (adenylate cyclase activating polypeptide 1)
- BATF (basic leucine zipper ATF-like transcription factor)
- EPOR (erythropoietin receptor)
- CACNG5 (calcium voltage-gated channel auxiliary subunit gamma 5)
- ARSD (arylsulfatase D)
- DERA (deoxyribose-phosphate aldolase)
- NPBWR2 (neuropeptides B and W receptor 2)
- PHGDH (phosphoglycerate dehydrogenase)
- DSG2 (desmoglein 2)
- CD244 (CD244 molecule)
- SMYD3 (SET and MYND domain containing 3)
- REEP5 (receptor accessory protein 5)
- CLEC16A (C-type lectin domain containing 16A)
- APOE (apolipoprotein E)
- HIGD2A (HIG1 hypoxia inducible domain family member 2A)
- HNF4G (hepatocyte nuclear factor 4 gamma)
- DMWD (DM1 locus, WD repeat containing)
- GYPA (glycophorin A (MNS blood group))
- MARS1 (methionyl-tRNA synthetase 1)
- INVS (inversin)
- SLC14A2 (solute carrier family 14 member 2)
- CWC25 (CWC25 spliceosome associated protein)
- CCDC59 (coiled-coil domain containing 59)
- NOX4 (NADPH oxidase 4)
- AP2S1 (adaptor related protein complex 2 subunit sigma 1)
- DUSP5 (dual specificity phosphatase 5)
- CNOT8 (CCR4-NOT transcription complex subunit 8)
- DICER1 (dicer 1, ribonuclease III)
- TMEM97 (transmembrane protein 97)
- TLCD3A (TLC domain containing 3A)
- MELK (maternal embryonic leucine zipper kinase)
- BET1 (Bet1 golgi vesicular membrane trafficking protein)
- XPNPEP2 (X-prolyl aminopeptidase 2)
- NABP1 (nucleic acid binding protein 1)
- LAP3 (leucine aminopeptidase 3)
- AQP9 (aquaporin 9)
- PKP3 (plakophilin 3)
- UBQLN2 (ubiquilin 2)
- ZNF586 (zinc finger protein 586)
- PTK2B (protein tyrosine kinase 2 beta)
- ARHGAP33 (Rho GTPase activating protein 33)
- EMC7 (ER membrane protein complex subunit 7)
- ARL6IP1 (ARL6 interacting reticulophagy regulator 1)
- MAPRE3 (microtubule associated protein RP/EB family member 3)
- HEMK1 (HemK methyltransferase 1, mitochondrial release factors N(5)-glutamine)
- HEBP1 (heme binding protein 1)
- BSPRY (B-box and SPRY domain containing)
- CCR9 (C-C motif chemokine receptor 9)
- DDX31 (DEAD-box helicase 31)
- ZNHIT6 (zinc finger HIT-type containing 6)
- AASS (aminoadipate-semialdehyde synthase)
- HSPH1 (heat shock protein family H (Hsp110) member 1)
- CALU (calumenin)
- VIPAS39 (VPS33B interacting protein, apical-basolateral polarity regulator, spe-39 homolog)
- DHPS (deoxyhypusine synthase)
- CNOT3 (CCR4-NOT transcription complex subunit 3)
- LOC145678
- NPHP4 (nephrocystin 4)
- ANO10 (anoctamin 10)
- CD44 (CD44 molecule (IN blood group))
- ZNF79 (zinc finger protein 79)
- IFI44L (interferon induced protein 44 like)
- GTF2H2B (general transcription factor IIH subunit 2B (pseudogene))
- MRPS2 (mitochondrial ribosomal protein S2)
- CA12 (carbonic anhydrase 12)
- EPB41L3 (erythrocyte membrane protein band 4.1 like 3)
- TAF4 (TATA-box binding protein associated factor 4)
- KCND3 (potassium voltage-gated channel subfamily D member 3)

Down-regulated or lower (59):
- ADK (adenosine kinase)
- ADM (adrenomedullin)
- AKR1C1 (aldo-keto reductase family 1 member C1)
- ANKRD12 (ankyrin repeat domain 12)
- ATXN7L1 (ataxin 7 like 1)
- BABAM2 (BRISC and BRCA1 A complex member 2)
- CACNB1 (calcium voltage-gated channel auxiliary subunit beta 1)
- CASP10 (caspase 10)
- CCDC33 (coiled-coil domain containing 33)
- CCDC40 (coiled-coil domain 40 molecular ruler complex subunit)
- CIB2 (calcium and integrin binding family member 2)
- CLINT1 (clathrin interactor 1)
- CRYZ (crystallin zeta)
- CSNK1A1 (casein kinase 1 alpha 1)
- CTTN (cortactin)
- DCP1A (decapping mRNA 1A)
- DIAPH1 (diaphanous related formin 1)
- DNAH9 (dynein axonemal heavy chain 9)
- EIF4EBP1 (eukaryotic translation initiation factor 4E binding protein 1)
- EIF4ENIF1 (eukaryotic translation initiation factor 4E nuclear import factor 1)
- ERC2 (ELKS/RAB6-interacting/CAST family member 2)
- FCER2 (Fc epsilon receptor II)
- FXYD6 (FXYD domain containing ion transport regulator 6)
- GFPT1 (glutamine--fructose-6-phosphate transaminase 1)
- GYG2 (glycogenin 2)
- HADH (hydroxyacyl-CoA dehydrogenase)
- HAT1 (histone acetyltransferase 1)
- HNRNPH2 (heterogeneous nuclear ribonucleoprotein H2)
- HYOU1 (hypoxia up-regulated 1)
- IL1R1 (interleukin 1 receptor type 1)
- MNAT1 (MNAT1 component of CDK activating kinase)
- OXCT1 (3-oxoacid CoA-transferase 1)
- PLP1 (proteolipid protein 1)
- PLSCR2 (phospholipid scramblase 2)
- PLXDC1 (plexin domain containing 1)
- PLXNA1 (plexin A1)
- PLXNB1 (plexin B1)
- PODXL (podocalyxin like)
- PRX (periaxin)
- RFPL2 (ret finger protein like 2)
- RFX1 (regulatory factor X1)
- RGS5 (regulator of G protein signaling 5)
- RIMS2 (regulating synaptic membrane exocytosis 2)
- RPL18 (ribosomal protein L18)
- RPL31 (ribosomal protein L31)
- SATB1 (SATB homeobox 1)
- SERPINB3 (serpin family B member 3)
- SGCB (sarcoglycan beta)
- SIKE1 (suppressor of IKBKE 1)
- SLC22A1 (solute carrier family 22 member 1)
- SLC29A1 (solute carrier family 29 member 1 (Augustine blood group))
- SLC38A6 (solute carrier family 38 member 6)
- SLC38A7 (solute carrier family 38 member 7)
- SLC3A2 (solute carrier family 3 member 2)
- SMC3 (structural maintenance of chromosomes 3)
- SPPL2B (signal peptide peptidase like 2B)
- SSTR3 (somatostatin receptor 3)
- TFDP1 (transcription factor Dp-1)
- VCAN (versican)
